Gene list: droperidol-1290
Species: Homo sapiens
Database: Harmonizome dataset CMAP Signatures of Differentially Expressed Genes for Small Molecules
Set type: small molecule perturbation
Association: gene-small molecule associations by differential expression of gene following small molecule perturbation
Measurement: gene expression by microarray

Increased expression (98):
- ABAT (4-aminobutyrate aminotransferase)
- AFG2B (AAA ATPase AFG2B)
- ATP2A3 (ATPase sarcoplasmic/endoplasmic reticulum Ca2+ transporting 3)
- ATP8B2 (ATPase phospholipid transporting 8B2)
- CAPN2 (calpain 2)
- CDADC1 (cytidine and dCMP deaminase domain containing 1)
- CHML (CHM like Rab escort protein)
- CLEC4A (C-type lectin domain family 4 member A)
- CREM (cAMP responsive element modulator)
- CYB561 (cytochrome b561)
- CYLC1 (cylicin 1)
- CYP27B1 (cytochrome P450 family 27 subfamily B member 1)
- DAPK1 (death associated protein kinase 1)
- DGCR11 (DiGeorge syndrome critical region gene 11)
- DMAC2L (distal membrane arm assembly component 2 like)
- ERAP1 (endoplasmic reticulum aminopeptidase 1)
- F12 (coagulation factor XII)
- FBXW11 (F-box and WD repeat domain containing 11)
- GALNT12 (polypeptide N-acetylgalactosaminyltransferase 12)
- GFOD2 (Gfo/Idh/MocA-like oxidoreductase domain containing 2)
- GGA2 (golgi associated, gamma adaptin ear containing, ARF binding protein 2)
- GK3 (glycerol kinase 3)
- GNA13 (G protein subunit alpha 13)
- GPATCH3 (G-patch domain containing 3)
- GUSBP3 (GUSB pseudogene 3)
- HIPK3 (homeodomain interacting protein kinase 3)
- HNRNPH1 (heterogeneous nuclear ribonucleoprotein H1)
- IL1RAPL2 (interleukin 1 receptor accessory protein like 2)
- IL6R (interleukin 6 receptor)
- INHBA (inhibin subunit beta A)
- IPO8 (importin 8)
- KANSL1L (KAT8 regulatory NSL complex subunit 1 like)
- KLF6 (KLF transcription factor 6)
- LDB1 (LIM domain binding 1)
- LIG4 (DNA ligase 4)
- LIN7A (lin-7 cell polarity scaffold A)
- MAN1A1 (mannosidase alpha class 1A member 1)
- MAN1C1 (mannosidase alpha class 1C member 1)
- MAP3K8 (mitogen-activated protein kinase kinase kinase 8)
- MAPK14 (mitogen-activated protein kinase 14)
- METTL2B (methyltransferase 2B, tRNA N3-cytidine)
- METTL5 (methyltransferase 5, N6-adenosine)
- MOCS3 (molybdenum cofactor synthesis 3)
- MTRR (5-methyltetrahydrofolate-homocysteine methyltransferase reductase)
- MYOZ3 (myozenin 3)
- NBPF10 (NBPF member 10)
- NCBP1 (nuclear cap binding protein subunit 1)
- NEK1 (NIMA related kinase 1)
- NFYA (nuclear transcription factor Y subunit alpha)
- NREP (neuronal regeneration related protein)
- NRP1 (neuropilin 1)
- NUFIP1 (nuclear FMR1 interacting protein 1)
- NUP160 (nucleoporin 160)
- NXT2 (nuclear transport factor 2 like export factor 2)
- PEX11A (peroxisomal biogenesis factor 11 alpha)
- PGM3 (phosphoglucomutase 3)
- PHC1 (polyhomeotic homolog 1)
- PIGL (phosphatidylinositol glycan anchor biosynthesis class L)
- PIK3CG (phosphatidylinositol-4,5-bisphosphate 3-kinase catalytic subunit gamma)
- PIP5K1A (phosphatidylinositol-4-phosphate 5-kinase type 1 alpha)
- PITX2 (paired like homeodomain 2)
- PLEKHF1 (pleckstrin homology and FYVE domain containing 1)
- PRKAR1A (protein kinase cAMP-dependent type I regulatory subunit alpha)
- PTAFR (platelet activating factor receptor)
- PTCRA (pre T cell antigen receptor alpha)
- PTGS1 (prostaglandin-endoperoxide synthase 1)
- PTPRA (protein tyrosine phosphatase receptor type A)
- RAB23 (RAB23, member RAS oncogene family)
- RCAN1 (regulator of calcineurin 1)
- RPS2 (ribosomal protein S2)
- SAP30 (Sin3A associated protein 30)
- SC5D (sterol-C5-desaturase)
- SCCPDH (saccharopine dehydrogenase (putative))
- SLC38A6 (solute carrier family 38 member 6)
- SLC8B1 (solute carrier family 8 member B1)
- SLITRK5 (SLIT and NTRK like family member 5)
- SNX29P2 (sorting nexin 29 pseudogene 2)
- SPAST (spastin)
- SPRYD7 (SPRY domain containing 7)
- TAF4B (TATA-box binding protein associated factor 4b)
- TAF9B (TATA-box binding protein associated factor 9b)
- TCTN2 (tectonic family member 2)
- TFPI (tissue factor pathway inhibitor)
- TMC7 (transmembrane channel like 7)
- TNFRSF10B (TNF receptor superfamily member 10b)
- TWIST1 (twist family bHLH transcription factor 1)
- UNC45A (unc-45 myosin chaperone A)
- UTRN (utrophin)
- VDAC3 (voltage dependent anion channel 3)
- VPS26C (VPS26 endosomal protein sorting factor C)
- WSB1 (WD repeat and SOCS box containing 1)
- ZBTB40 (zinc finger and BTB domain containing 40)
- ZFAND5 (zinc finger AN1-type containing 5)
- ZNF10 (zinc finger protein 10)
- ZNF322P1 (zinc finger protein 322 pseudogene 1)
- ZNF468 (zinc finger protein 468)
- ZNF493 (zinc finger protein 493)
- ZNF668 (zinc finger protein 668)

Decreased expression (99):
ADAP1, ANKRD13C-DT, ANTKMT, ARID5A, ASGR2, ATG9A, ATP8B1, BATF, BBC3, BSCL2, C5AR1, C6orf47, CBFA2T3, CCDC69, CCNJ, CDIP1, CENPT, CHKB, CLASRP, CLN6, CPSF7, CTDNEP1, CYP2R1, DDX31, DHRS9,
DVL1, E4F1, ECHDC2, EDC4, EEF1A2, EHBP1L1, ETV4, FAM193B, FAM86B1, FCHO1, FHIT, FHL3, FPGS, FURIN, GALNT6, GATC, GGTLC1, GNG11, GNL1, ITPKC, JUP, KATNIP, KIAA0894, LPAR4, LRP3,
LY6E, MAN2B1, MAP4K2, MAPKAP1, MAPKBP1, MINDY3, MLC1, MMACHC, MRM1, MRNIP, MXD3, MYL5, NAA80, NABP2, NTSR1, NUBPL, OTUD3, PGPEP1, PLCB3, PLEKHO1, PLOD1, PNPLA6, POMZP3, POR, PRKCSH,
PTDSS2, PYCR1, RABGGTA, RHOBTB2, RPA4, RPP25, RRP9, SIRT2, SLC12A6, SLC17A9, SLC35H1, SPINT1, STON1, TM7SF3, TNNT1, TRMU, TSPYL2, TUBA3C, TUBA3D, TYW2, VPS39, ZNF134, ZNF692, ZNF787
